CPC014 VCAP 24H-BRD-K40175214-10.0
Homo sapiens, Enrichr library LINCS L1000 Chem Pert

Set type: genes differentially expressed after treatment with a drug or compound
Resource: https://clue.io/

Up-regulated or higher (43):
- NPR3 (natriuretic peptide receptor 3)
- HBB (hemoglobin subunit beta)
- PPP1CA (protein phosphatase 1 catalytic subunit alpha)
- GUF1 (GTP binding elongation factor GUF1)
- RENBP (renin binding protein)
- FBXO11 (F-box protein 11)
- EXOG (exo/endonuclease G)
- AKT1 (AKT serine/threonine kinase 1)
- CCR1 (C-C motif chemokine receptor 1)
- TMPRSS3 (transmembrane serine protease 3)
- DHRS3 (dehydrogenase/reductase 3)
- GJB3 (gap junction protein beta 3)
- ZNF10 (zinc finger protein 10)
- NR0B1 (nuclear receptor subfamily 0 group B member 1)
- CYTH1 (cytohesin 1)
- GCAT (glycine C-acetyltransferase)
- BET1 (Bet1 golgi vesicular membrane trafficking protein)
- ARHGAP32 (Rho GTPase activating protein 32)
- ARHGAP22 (Rho GTPase activating protein 22)
- ACTL8 (actin like 8)
- ACAA2 (acetyl-CoA acyltransferase 2)
- PTPRC (protein tyrosine phosphatase receptor type C)
- CTSZ (cathepsin Z)
- ACTL7B (actin like 7B)
- ITGB5 (integrin subunit beta 5)
- NPDC1 (neural proliferation, differentiation and control 1)
- MARS1 (methionyl-tRNA synthetase 1)
- IL27RA (interleukin 27 receptor subunit alpha)
- PRKCI (protein kinase C iota)
- EIF5A (eukaryotic translation initiation factor 5A)
- ARHGAP19 (Rho GTPase activating protein 19)
- NPM1 (nucleophosmin 1)
- AKR7A3 (aldo-keto reductase family 7 member A3)
- ARHGAP33 (Rho GTPase activating protein 33)
- DBP (D-box binding PAR bZIP transcription factor)
- LINC00472 (long independently transcribed non-coding RNA 472)
- TAF1D (TATA-box binding protein associated factor, RNA polymerase I subunit D)
- PSMB5 (proteasome 20S subunit beta 5)
- KIF15 (kinesin family member 15)
- CSK (C-terminal Src kinase)
- NPR2 (natriuretic peptide receptor 2)
- PATJ (PATJ crumbs cell polarity complex component)
- PRR14 (proline rich 14)

Down-regulated or lower (57):
- ACAT2 (acetyl-CoA acetyltransferase 2)
- ADAM5 (ADAM metallopeptidase domain 5 (pseudogene))
- ADRB2 (adrenoceptor beta 2)
- AKAP1 (A-kinase anchoring protein 1)
- AKAP10 (A-kinase anchoring protein 10)
- AMD1 (adenosylmethionine decarboxylase 1)
- ANKRD36BP2 (ankyrin repeat domain 36B pseudogene 2)
- ANXA11 (annexin A11)
- ARRB2 (arrestin beta 2)
- ATP8B4 (ATPase phospholipid transporting 8B4 (putative))
- BCKDHB (branched chain keto acid dehydrogenase E1 subunit beta)
- BTF3 (basic transcription factor 3)
- C2CD2 (C2 calcium dependent domain containing 2)
- C6orf62 (chromosome 6 open reading frame 62)
- CALR (calreticulin)
- CASP3 (caspase 3)
- CCHCR1 (coiled-coil alpha-helical rod protein 1)
- CD86 (CD86 molecule)
- CES3 (carboxylesterase 3)
- CISD1 (CDGSH iron sulfur domain 1)
- CLTCL1 (clathrin heavy chain like 1)
- CNOT4 (CCR4-NOT transcription complex subunit 4)
- CPNE3 (copine 3)
- DOK4 (docking protein 4)
- DUSP3 (dual specificity phosphatase 3)
- DUSP4 (dual specificity phosphatase 4)
- EED (embryonic ectoderm development)
- EEF1D (eukaryotic translation elongation factor 1 delta)
- ESRRA (estrogen related receptor alpha)
- EXOSC5 (exosome component 5)
- FADS2 (fatty acid desaturase 2)
- FERMT2 (FERM domain containing kindlin 2)
- GABRG2 (gamma-aminobutyric acid type A receptor subunit gamma2)
- GAP43 (growth associated protein 43)
- GFI1B (growth factor independent 1B transcriptional repressor)
- GRK3 (G protein-coupled receptor kinase 3)
- H2BC5 (H2B clustered histone 5)
- HNRNPH2 (heterogeneous nuclear ribonucleoprotein H2)
- HNRNPL (heterogeneous nuclear ribonucleoprotein L)
- INPP1 (inositol polyphosphate-1-phosphatase)
- IQGAP1 (IQ motif containing GTPase activating protein 1)
- KIT (KIT proto-oncogene, receptor tyrosine kinase)
- LAGE3 (L antigen family member 3)
- LSR (lipolysis stimulated lipoprotein receptor)
- LYRM1 (LYR motif containing 1)
- MAPKAPK2 (MAPK activated protein kinase 2)
- MYL9 (myosin light chain 9)
- NOL3 (nucleolar protein 3)
- PIN1 (peptidylprolyl cis/trans isomerase, NIMA-interacting 1)
- RAI14 (retinoic acid induced 14)
- SATB1 (SATB homeobox 1)
- SOCS2 (suppressor of cytokine signaling 2)
- SOX11 (SRY-box transcription factor 11)
- TGFBR2 (transforming growth factor beta receptor 2)
- TOR1A (torsin family 1 member A)
- ZC2HC1C (zinc finger C2HC-type containing 1C)
- ZNF586 (zinc finger protein 586)
